# piromidic acid-4575

Organism: Homo sapiens
Source: Harmonizome dataset CMAP Signatures of Differentially Expressed Genes for Small Molecules
Set type: small molecule perturbation
Association: gene-small molecule associations by differential expression of gene following small molecule perturbation
Measurement: gene expression by microarray

Increased expression (98):
ABCB9, ACSBG1, ARHGAP44, ARMC6, ARMCX4, ARNT, ARR3, BACH1, BTRC, C1QTNF3, CA1, CAMSAP1, CCDC57, CCDC71, CCDC85B, CDK18, CGA, CLEC4E, CLTB, CNTNAP2, COBL, COL14A1, COPG2IT1, CSNK1E, DHX34,
DIPK1A, DKFZP434C153, DMWD, ERC2, FAM174B, FLVCR2, FUBP1, FZR1, GPR135, IBTK, ING2, IZUMO4, JAG1, KCNE2, KIAA0040, LARGE1, LGALS8, LRCH1, MAPK8IP3, MDM2, MECP2, MTCL2, MYT1, NDE1, NEBL,
NEK3, NPR2, NSUN6, OAS2, OSBP2, PAK5, PALM, PAOX, PDE10A, PDGFB, PEX16, PHF20, PITX1, PLA2G6, PLEKHS1, PPP1R2C, PRB4, PRIM2, PRKG1, PSD4, PTGER3, PTGS2, REEP2, RIN3, RIOK3,
RPL13, RUNDC3A, RUNX1, SLC17A7, SLC1A7, SLC30A5, SPATA2L, SPTLC2, SRC, STMN1, SYDE1, TAGLN3, TFAP2B, TFAP2C, TMEM140, TNFRSF11B, TNFSF10, TRMT9B, WDR1, WSB1, ZCCHC4, ZFP36L2, ZSCAN32

Decreased expression (97):
- ABCA11P (ATP binding cassette subfamily A member 11, pseudogene)
- ABHD18 (abhydrolase domain containing 18)
- ACAD10 (acyl-CoA dehydrogenase family member 10)
- AGO4 (argonaute RISC component 4)
- AGPAT4 (1-acylglycerol-3-phosphate O-acyltransferase 4)
- ALPK1 (alpha kinase 1)
- B3GALT4 (beta-1,3-galactosyltransferase 4)
- BNC1 (basonuclin zinc finger protein 1)
- BTF3P12 (basic transcription factor 3 pseudogene 12)
- C14orf93 (chromosome 14 open reading frame 93)
- CCDC85C (coiled-coil domain containing 85C)
- CCDC9 (coiled-coil domain containing 9)
- CCNO (cyclin O)
- CDON (cell adhesion associated, oncogene regulated)
- CIDEB (cell death inducing DFFA like effector b)
- CLCA1 (chloride channel accessory 1)
- CLCN5 (Cl-/H+ antiporter 5)
- CLDN15 (claudin 15)
- CSF1R (colony stimulating factor 1 receptor)
- DSPP (dentin sialophosphoprotein)
- DUSP8 (dual specificity phosphatase 8)
- ELAVL3 (ELAV like RNA binding protein 3)
- ELSPBP1 (epididymal sperm binding protein 1)
- EN2 (engrailed homeobox 2)
- EPHA4 (EPH receptor A4)
- ERO1B (endoplasmic reticulum oxidoreductase 1 beta)
- EVPL (envoplakin)
- FA2H (fatty acid 2-hydroxylase)
- FAM131A (family with sequence similarity 131 member A)
- FANCC (FA complementation group C)
- FBXL7 (F-box and leucine rich repeat protein 7)
- FGF23 (fibroblast growth factor 23)
- GBF1 (golgi brefeldin A resistant guanine nucleotide exchange factor 1)
- GLB1L (galactosidase beta 1 like)
- GNA14 (G protein subunit alpha 14)
- H2AC13 (H2A clustered histone 13)
- H2BC14 (H2B clustered histone 14)
- H4C1 (H4 clustered histone 1)
- HDAC11 (histone deacetylase 11)
- HERC3 (HECT and RLD domain containing E3 ubiquitin protein ligase 3)
- HOXA1 (homeobox A1)
- HOXA4 (homeobox A4)
- HOXC8 (homeobox C8)
- ITGB2 (integrin subunit beta 2)
- KMT5A (lysine methyltransferase 5A)
- LOC257152
- LPAR6 (lysophosphatidic acid receptor 6)
- LYRM9 (LYR motif containing 9)
- MAP3K2 (mitogen-activated protein kinase kinase kinase 2)
- MEGF8 (multiple EGF like domains 8)
- MFSD6 (major facilitator superfamily domain containing 6)
- MMRN2 (multimerin 2)
- MRPL44 (mitochondrial ribosomal protein L44)
- MYO1F (myosin IF)
- NDP (norrin cystine knot growth factor NDP)
- NT5M (5',3'-nucleotidase, mitochondrial)
- OPA3 (outer mitochondrial membrane lipid metabolism regulator OPA3)
- PAK3 (p21 (RAC1) activated kinase 3)
- PDK4 (pyruvate dehydrogenase kinase 4)
- PLA2G1B (phospholipase A2 group IB)
- PLEKHF1 (pleckstrin homology and FYVE domain containing 1)
- PRB3 (proline rich protein BstNI subfamily 3)
- PRICKLE3 (prickle planar cell polarity protein 3)
- PROX1 (prospero homeobox 1)
- PRSS53 (serine protease 53)
- PTPRS (protein tyrosine phosphatase receptor type S)
- PXMP4 (peroxisomal membrane protein 4)
- RAB33B (RAB33B, member RAS oncogene family)
- RAB3IL1 (RAB3A interacting protein like 1)
- RNF126P1 (ring finger protein 126 pseudogene 1)
- RNF39 (ring finger protein 39)
- ROM1 (retinal outer segment membrane protein 1)
- SCAMP5 (secretory carrier membrane protein 5)
- SCARA3 (scavenger receptor class A member 3)
- SGTA (small glutamine rich tetratricopeptide repeat co-chaperone alpha)
- SH3TC1 (SH3 domain and tetratricopeptide repeats 1)
- SYT17 (synaptotagmin 17)
- TBL3 (transducin beta like 3)
- TEAD3 (TEA domain transcription factor 3)
- THRAP3 (thyroid hormone receptor associated protein 3)
- TMEM131L (transmembrane 131 like)
- TMEM209 (transmembrane protein 209)
- TMEM212 (transmembrane protein 212)
- TPCN1 (two pore segment channel 1)
- TRPV1 (transient receptor potential cation channel subfamily V member 1)
- TUBA3C (tubulin alpha 3c)
- VN1R1 (vomeronasal 1 receptor 1)
- ZFHX3 (zinc finger homeobox 3)
- ZNF222 (zinc finger protein 222)
- ZNF276 (zinc finger protein 276)
- ZNF32 (zinc finger protein 32)
- ZNF334 (zinc finger protein 334)
- ZNF343 (zinc finger protein 343)
- ZNF354A (zinc finger protein 354A)
- ZNF37BP (zinc finger protein 37B, pseudogene)
- ZNF446 (zinc finger protein 446)
- ZNF528 (zinc finger protein 528)
